Gene set: AF-19-KN63_0.1uM
Species: Homo sapiens
Database: Harmonizome dataset NIBR DRUG-seq U2OS MoA Box Gene Expression Profiles
Description: Dose=0.1uM, Atosiban, Oxytocin (OT) Antagonists targeting AVPR1A, OXTR (Novartis, 5311010)
Link: https://pubchem.ncbi.nlm.nih.gov/compound/5311010
Set type: drug perturbation
Association: gene-drug perturbation associations by differential expression of gene following drug perturbation
Measurement: gene expression by RNA-seq

Increased expression (15):
PPDPF SH3BP4 RPL31 SEC14L5 TRIM56 RPL18A LSM7 CDC20 RPL37A KRT18 RPS5 SRMS EEF1D PSMB3 RPL28

Decreased expression (6):
DCLRE1B NSMCE3 CALB2 CKAP5 PCBP1 YBX3
